Silenced gene: BTD
Species: Homo sapiens
Database: CM4AI KOLF21J CRISPRi Gene Perturbation Atlas, Harmonizome

Up-regulated genes (239):
BTLA ASPG ATP2B3 TAPBPL TDRP KIF19 NEUROD2 CACNA2D4 TNNI1 SPDYE5 PKNOX1 FAM149B1 PLB1 FITM1 ADGRG3 SPDEF UROC1 CSNK1E CA9 PTGER4 TRIM72 GLB1 KLLN RIN1 GLYAT
ADRB2 GGTA1 CRYGB KL SH2D4A ADH1A SLCO1C1 CYP19A1 CLEC4C MEIOSIN CPNE4 GFRA4 KCNA5 CPT1A SLC22A25 MFSD6L SCNN1D SERPIND1 RNASE1 EXTL1 F2RL2 OR51M1 KLHL31 RASGRF1 SLC39A4
CXCR6 IFIH1 IDI2 ARL5C MRPL27 NPIPB8 KLHL6 PHGDH SLC39A5 EPPK1 SLC15A5 DAO CD69 SYTL1 ZNF726 NHERF4 CYP3A43 OXER1 GNGT1 KCNH4 EGR2 POTEI P2RY2 ZNF843 ACTL10
C1orf162 DNASE2B SYCE3 NYAP2 HAL CFAP276 IL1R1 OR2A5 LGALS2 TRPV6 HMGCLL1 KCNK18 RORC LENEP GC ZNF696 CLUL1 KCNK7 OSCAR MYO16 GTSF1 STARD6 C10orf90 GPBAR1 ERVV-1
RPGRIP1 FHIP1A TPH1 NRROS PRG4 HES5 PRND ENPP4 BHMT SERPINA6 PLEKHD1 TMEM116 FBXO46 SP6 CST7 GSC2 SH2D6 DHH HRH4 DCAF4L1 ESCO2 LY6G6C AKR1B10 ANKRD61 AANAT
LDHC CEACAM8 SAMD14 COXFA4L2 ZNF540 FAM53B ZNF467 TAS1R1 TTC22 TBX1 KHDC3L COLEC10 ZBBX EPCIP ADORA3 TPM3 PLCXD3 IRF8 RFPL1 APOF THSD1 DMRTA2 LOC124906892 CCR8 ZC2HC1B
PLCL1 IL19 NECTIN4 HIBCH GPR22 GUCY1A1 RDH16 ACCSL HAPLN2 OR2A25 ZNF518B RTL9 OS9 MAP3K12 TRPM2 FGF16 SLC10A6 TMIGD2 PLA2G4F CRIP1 PCDHGB4 ABR ZPLD1 NPIPA8 RDH5
VXN PDCD1LG2 CADPS SF3B1 AQP3 EPOP APOC1 KCNJ9 RTBDN BATF2 SYT15B CD48 FRG2C TMEM259 CHADL MIB2 RASSF9 TAAR1 IZUMO3 CCNK P4HTM RSPO3 PTPN22 DNAJB5 RFC2
PABPC4L CMTM5 IRX3 ZNF582 VASN SPON1 HYKK KIAA1755 STAC CHRNA1 CDHR1 PDE1B OR2AT4 CALR3 GABRA6 LKAAEAR1 CHI3L2 ACTN3 S100A2 GNG8 ASXL1 DUSP29 FYRD1 MAPK8IP1 TUBB1
TMEM176B SPDYC CFI SCGN ERBB3 NIBAN3 ASB14 TEX19 NXPH3 CHRNB1 EOLA1 PEX6 OPLAH VWDE
